Organism: Homo sapiens
Source: Harmonizome dataset LINCS L1000 CMAP Signatures of Differentially Expressed Genes for Small Molecules
Set type: small molecule perturbation
Association: gene-small molecule associations by differential expression of gene following small molecule perturbation
Measurement: gene expression by L1000 assay

Increased expression (16):
ADAM12, CDKN1A, COCH, CRIP1, DCN, DDIT3, DPT, HMGCR, HMGCS1, IER3, IFI27, PIK3IP1, S100A14, TSC22D3, TXNIP, UPP1

Decreased expression (3):
- AP1S2 (adaptor related protein complex 1 subunit sigma 2)
- PIK3C2B (phosphatidylinositol-4-phosphate 3-kinase catalytic subunit type 2 beta)
- TBC1D31 (TBC1 domain family member 31)

Gene list: BRD-A18763547_-666_HT29_6.0_h_10.0_um
